Organism: Homo sapiens
Source: Enrichr library LINCS L1000 Chem Pert
Set type: genes differentially expressed after treatment with a drug or compound
Resource: https://clue.io/

Up-regulated or higher (35):
ADA, ADAM20, AGO2, APMAP, APOOL, ATP2B1, C2orf68, C6orf62, CCL17, CDC14B, CNMD, CTNND1, DNTTIP2, EIF4B, F3, GGCX, GPC4, HFE, IDUA, KANSL1L, LILRB3, MIIP, NR0B1, PTK2B, RNF19A,
SMC1A, ZNF783, ZNF787, ZNF79, ZNHIT2, ZNHIT3, ZNHIT6, ZWINT, ZXDB, ZXDC

Down-regulated or lower (34):
ABAT, APEH, BCAR3, BECN1, CD7, CEP85, COCH, CUL5, CYP2A7, DEFB1, DHRS2, DSCR4, GATA3, HAX1, HBB, IGF2R, IL1R1, ITGA5, ITGA6, KIF5C, MBNL1, NQO2, NR4A2, NRG1, PATJ,
PODNL1, POLR1HASP, POU3F2, PRKCI, PTPRA, RBMS1, ZNF839, ZZEF1, ZZZ3

Set: CPC003 PC3 6H-nnc 26-9100-10.0
